Organism: Homo sapiens
Source: Enrichr library L1000 Kinase and GPCR Perturbations
Set type: genes differentially expressed after knockdown, knockout, mutation or overexpression of the named gene
Resource: https://clue.io/

Up-regulated or higher (300):
ARF6, H2AZ2, SERPINC1, NCR2, MOBP, IDH3G, PCDHB11, SQOR, DOP1A, ATP6V1G1, CLUL1, CYSLTR1, FAM106A, SYCE1L, PPP1R15A, PPFIA1, CNTN5, NR1H2, PCDHA5, DHX58, TNC, GLO1, CDK16, IL2, GJA8,
BCAT2, CYBC1, ATF6B, TFDP3, GALNT8, H2BC17, GLCE, MMRN1, MAP7, LOC92249, TGDS, CCNA1, HFE, CYRIB, RAB11FIP3, SLCO1A2, MSH4, DNAJC17, NUP210, PRO2964, LOC100505960, CHRM3, ZMYM2, EXO5, PRMT8,
SLC6A7, SHH, SNRPA, EDA, CCDC28A, PSORS1C1, HNRNPM, CHST4, ZNF354A, TRBV10-2, ELL, LRP2BP, MAP3K7, GLRA3, LOC100127886, KXD1, USP29, C22orf46P, GPT, MARS1, POMC, SEC63, CD93, TNFRSF4, KCNJ5,
OSBPL7, IFT54, RREB1, HBB, CCDC90B, ARMC8, MDM2, IL17A, LCOR, MAP2K7, CHIA, ARHGEF2, PURA, C22orf31, APOC3, SAV1, SNX29, HMGN1, MTRF1, COXFA4L2, KRT19P2, REPS1, UBQLN4, UNC5B, EVL,
NPPC, PCDHGB5, NOVA2, MORC1, TRA2A, TECTA, INSL6, CORT, AMELX, COL4A3, ANGPT2, DAGLA, HNRNPA3, EPAS1, DDR1-DT, SGCD, IRGC, CAND1, CETN3, POU2F1, LRIT1, OTUD7B, FASTKD4, SBNO1, CCDC121,
HEMK1, SPHK2, PAX2, NEU3, URB1, COPS2, RAD52, H2AC16, NIPAL3, KLHL28, SMIM8, PRKN, TNNI3, OR5I1, SIGLEC7, NDUFS7, DNAL4, ST8SIA1, VAC14, TSSK1B, E4F1, ALX4, SIKE1, LDHAL6B, MAU2,
MACF1, FASN, SLC13A1, LHCGR, ZNF355P, PNMT, KIAA0485, RBMXL2, ESM1, EFNA5, SCAPER, FLJ21369, LUC7L, LOC100505870, PABPN1, PNISR, SELE, NGDN, WDR5B, PCNX1, GPATCH8, LOC257152, CATR1, USE1, GPR107,
DNAH17, LPA, ACAT2, TRPM3, GPR32, HTR1B, RGS3, TCEAL2, OR1E1, OR3A2, TOX4, ZNF268, ECH1, DESI1, PDIA5, OR51E2, GNRH1, PPP1R37, CASS4, SLTM, S1PR5, JHY, ALAS1, GJA9, EOLA2,
PTGS2, GPR173, MTFR1, SCAMP5, ZNF362, ADTRP, KCNK12, ENTPD5, MBTD1, TTYH1, SLC25A10, CCR2, NR2F6, OR1D2, LBX1, C9ORF38, NOP10, SMAD5-AS1, ADH6, FAM76A, MYCNOS, ALPK1, EPB41L5, HCAR3, EVI5,
ZNF117, LGALS13, DNAI1, MFN1, MMRN2, GRTP1, TACR1, HSPB3, FARP2, HCRTR1, IL3, RFXANK, PLG, ZNF136, RTP4, MRPL58, GPR135, USP22, EMX1, ADAM12, GM2A, MACO1, SPICE1, KLF12, NR2E3,
SIGLEC8, CCT8, ZNF331, BTBD18, COPS7B, PGP, UBQLN3, MATR3, ZNF675, FNDC11, GRAMD1B, DNAJC28, MFAP3L, EIF2B2, PLEKHM1, TSC22D3, APOO, WNK1, WNT1, LAT2, LIPF, CLSPN, ATPAF2, HSD17B1, PDHX,
HNRNPA3P1, ANKRD36BP2, EFNA2, MAPKAPK5-AS1, GDF10, KCNQ3, TLX3, PDPR, BPTF, BAG5, SYCP1, HSD17B14, PCID2, CDK3, DEPTOR, HTR1A, FAABTP, SAFB2, SULT2A1, CFAP46, RGS11, DDX49, MTRF1L, LOC100507164, TBC1D2B

Down-regulated or lower (300):
ABHD5 ABI2 ACVR2A ADAMTS8 ADCY6 ADH5 AGTPBP1 AGXT AIRE ALOX12 ANKRD26 ANKRD34C ANKZF1 AP4S1 APOE APPBP2 ARFIP1 ARMC9 ARSF ASMT ATIC ATP12A ATP2C1 ATP6V1D ATXN1
BCAS3 BDH1 BIN1 BIN2 BLVRA BRD3OS BUB1 C11ORF48 C2orf72 CACNB3 CBX2 CC2D2B CCSER2 CDH10 CDK11A CDK6 CEMP1 CHAT CHD2 CHST8 CIZ1 CKAP5 CLBA1 CLPP CNOT9
COG4 COMT COPS8 COX11 COX6B1 CRTC3 CTCF CTNNAL1 CYFIP1 CYP2C9 CYTH3 DAPK3 DCAF15 DCTN2 DDX23 DELEC1 DENND4B DEPDC5 DGKE DLK2 DLX6 DMC1 DNAJC9 DPPA4 DPY19L1P1
DUS2 EDDM3B EEF1G EIF2B4 ELAVL2 ELK1 ENPP1 EPM2AIP1 ERGIC3 ESD ETV1 FAU FBXO40 FBXO41 FCAR FCN1 FGD1 FGF23 FOSL1 FRS2 FRS3 FSHR GABARAPL2 GABRA3 GALR1
GLRA1 GP2 GPATCH3 GPER1 GPR19 GPR25 GRAMD4 GRIN2B GRK6 GRM7 GSTM4 GTF2I GTF3C4 H1-1 H2AX HIF1AN HMGCL HOXC11 HOXC13 IER2 IFT38 IFT46 IKZF4 INPP1 INPP5J
INTS7 ITGAE ITGB5 ITSN2 JAK3 JMJD6 KANK3 KBTBD4 KCMF1 KCNC4 KCNMB2 KIFC3 KLK15 KRT32 KRT35 KRT37 LARGE1 LBR LIMS2 LOC100130741 LRRC20 LRRFIP2 MAST2 MEN1 MFAP3
MIPEP MLLT11 MPZL1 MRPL23 MSH3 MT4 MTCH2 NCBP2 NCF1C NCKIPSD NCR3 NDRG3 NDUFC2 NEDD4 NELFB NEU2 NEURL1 NME6 NOD2 NOL12 NPAS3 NPY5R NTSR1 NUCKS1 NUDT1
ODAD2 OGFOD1 OPRM1 ORAI2 OVOL2 P4HTM PACS1 PAK2 PCMT1 PDCD6IP PES1 PFKFB4 PHF2 PI4KB PIGC PKNOX1 PLCG1 PLEKHB1 PNLIPRP1 POFUT1 POLA2 POLR2B POU6F1 PPID PPP1R12A
PRAF2 PRKAA2 PRKAG1 PRKCD PROS1 PSMB8 PSMB9 PSMC1 PSMC2 PSMD1 PTPN18 PXN RAB30 RAD51D RCC1L RFC2 RLIG1 RPL6 RPLP1 RPS13 RPS26 S100A13 SAA4 SCN5A SCPEP1
SEC22A SEMA4C SENP2 SETD1A SETD3 SGSH SI SLC16A4 SLC19A3 SLC22A14 SLC25A12 SLC25A30 SLC25A40 SLC35D2 SLC5A4 SLC6A6 SLC8B1 SMARCD1 SMPD1 SMS SNF8 SNRNP25 SNTB2 SNW1 SORBS3
SOX30 SPANXC SPG21 SPRED2 SSR3 STAB2 STK25 SULT4A1 SYT1 SYT11 TARDBP TATDN2 TBCCD1 TBX4 THRA THSD7A TIMM8B TIMP4 TLX1 TMEM109 TMF1 TNFSF8 TNXB TP53TG5 TPM1
TPSD1 TRIP4 TYW1 UBR4 UBXN4 UPP1 UQCRC1 USB1 USF2 USP19 USP7 VDAC3 VEGFD VENTX WASHC3 WDCP XIAP YTHDC2 YY1AP1 ZC3HAV1 ZC4H2 ZFP37 ZNF302 ZNF587 ZNF639

Gene list: ADORA2B knockdown 96h MCF7
